Gene set: ROS1 knockdown 96h PC3
Species: Homo sapiens
Database: Enrichr library L1000 Kinase and GPCR Perturbations
Set type: genes differentially expressed after knockdown, knockout, mutation or overexpression of the named gene
Resource: https://clue.io/

Up-regulated or higher (300):
NXF2, URB1, TAS2R16, SMG7-AS1, FOXC2, ZNF343, CNKSR2, ZSCAN32, FSCN2, ZNF334, GCKR, LINC01711, MOS, USP2, DKFZP434C153, RFPL1, MTUS2, RAX, NPVF, EDDM3A, L3MBTL1, CPSF6, MTO1, GRIN1, NEUROG3,
ETV2, SP4, AGBL3, PTPN21, ADAM7, H2BC13, RPL12, FTL, TLL2, OR11A1, ZNF674, CUL4A, CEP250, CRYGB, ASXL1, TMEM186, ACTG1, SIGLEC8, PYY, KRTAP9-9, MIR622, THPO, SMIM7, RXRB, PCDH11X,
CCL7, ALKBH1, PTTG2, TNP2, SLC24A2, RAB40A, HS3ST3B1, LY6G6E, GIPR, HIF3A, PHF3, GLP2R, MOSPD2, DOCK9, ICE1, EIF3F, MKRN2, BRD7P3, ZNF132, INSL6, SART3, SAA3P, CCL23, PFKFB2, OLAH,
ROS1, TSSK1B, ZNF480, TRMT44, SLC6A6, LATS1, IFNW1, IL5, EZH1, MGAT5, ASCL2, SEMA7A, ADAMTSL4, PEX5, SP3P, FRMPD4, TIGD6, CDH12, ZNF134, ZNF407, LCOR, MYLK3, FLJ20712, NAT9, PRKN,
PTPN2, TEX13A, PLEKHM2, BAD, MAU2, GCM2, HSPA9, GCC1, COX10, DRG2, EXOSC1, KIAA0319, OR7A10, MED8, ZNF41, IFNA2, IMPG1, LOC100130354, CFAP68, PCID2, SLC19A4P, MORC1, MED14, MTNAP1, ATPAF2,
PRPF18, FKRP, CDH9, NGDN, CELA2B, ASB4, FOXD3, ACTL7A, TRPC5, PAX1, SLC66A3, PIK3R4, KCNMB3, SNW1, CTH, DNAJC2, ZNF749, MTHFR, ZNF654, OR2F2, WAPL, ZNF81, IKZF4, EIF4A2, NOX3,
MAGEB4, ARHGEF7, SLC4A10, UPF3B, CYTH3, CCT8L2, ELOA2, OPRM1, FOXL1, NPY4R, SH3PXD2A, CHD2, IL10, ACTB, MAGEB3, CRISP1, BMAL1, FLJ13224, TUBA1C, CPSF7, SLC11A2, PHF24, TLL1, PSORS1C1, EFNA2,
MYO3A, CLTCL1, MIP, GABRG3, LRRC3, DLGAP2, DDX28, FCGR1A, ZNF391, ZXDB, EXTL1, VPS50, S100G, PRDM5, ICAM4, SLC68A1, ASIP, SEC23IP, DUSP21, FSTL4, C2orf42, TUBAL3, GSC2, SCN10A, EIF2S2,
FAM13C, ADARB2, AVIL, PGAP2, FGF23, MROH9, ZNF324B, MC3R, RAB9BP1, EIF1, DIAPH3, CHRND, PDX1, RPS14, EDDM3B, COL19A1, GPR25, POGLUT1, ATXN3L, PLAGL2, SP100, ID2B, MTMR7, MERTK, ADAM5,
GUCY2D, TAF7L, ATP8B3, IL17A, TMEM258, DDX10, IFNA1, TAS2R9, CYP2U1, PAPOLB, RBMXL2, CCDC57, PITPNM3, KLHDC3, CDH20, PDE6C, CATSPERG, ADRB1, CDADC1, PDE3A, CLCA3P, KLK14, NPBWR2, PRDM9, ARFGEF2,
PLA2R1, NCOA2, CCN4, TSKS, ZNF556, TAS2R14, ADPRM, OR2S2, ZFP64, AVPR1A, GAPDH, MROH7, GLRA1, FAM135A, KLHL26, RAD21L1, ATP2B3, RBM19, UCP1, NAGPA, R3HCC1L, CYTH1, NR2C2, IGH, LBX1,
JPH3, IRF4, PGS1, RMND5A, TMLHE, GABRQ, IFNA8, CRADD, RPS6KA6, ATP6V1D, NR5A1, KIN, ZNF614, GNRH1, PRRG3, XIAP, ZNF214, TSR2, MPHOSPH10, OR1F2P, MAGEA8, LTB4R2, CDKN2A-AS1, ATXN7L1, KCNK13

Down-regulated or lower (300):
ADAM20 PCDHGA8 ST8SIA3 VEZT GPR21 IRAK4 HMX1 RO60 GRM2 KCNC2 FBXL18 COMMD4 OR3A1 PRR34 ZNF250 EEF1G NUP214 TUBA3C HLA-DOA LY6G6C CA5A MEFV CHAT SEMA6B AP1B1
TAS2R8 ALMS1 MOG MYEF2 ST8SIA2 DAB1 LARGE1 ELAC1 SOCS3 RGSL1 DDR1-DT CNDP2 CTDSP1 ZNF93 MCM3AP MBOAT7 WNT8B HRH3 SYP PRY LMTK2 KRTAP5-8 RPS5 ART1 SPN
AGFG2 DNPEP MTCL2 CST8 PHKA2 ZNF324 NPAP1 TUBGCP2 ZIC3 DOP1B GABRD GRIK1 CABP5 RPL6 CRCP ZNF355P PCDHA9 DCAF13 SLC5A5 FAM110D GPATCH4 RASGRF1 NOVA2 FAM182B KIR2DL2
NCR2 PDE4C PRO2012 LMF2 DMC1 SLC17A4 AOC4P FLJ21369 KLHL22 NMT2 TRIOBP RGP1 MVB12B PRAMEF10 HIF1AN CCIN RPS2P45 TFDP3 FANCC LRIT1 PLA2G2F ZC3H7B TRBV10-2 KREMEN2 AOAH
RPS12 HELLS ZNF835 PRKACG SYNGR4 SH3GL1 TAPT1 E2F1 PHC3 FLT1 CYTH4 ADGRV1 HOXD9 HMGB1 REEP2 TMSB10 RPL19 TM9SF3 PKMYT1 SLC19A1 GRK2 PREX2 AKAP5 FANCI RPS16
ZNF257 PRORP CBL CACNA1G CRMP1 LOC51145 ELP6 PDGFB COPS6 GHSR PHAF1 CHD1L EFCAB6 LAMB4 TRPC3 RPS4X ADCY10 NCR1 APOL5 RPL34 CACNA1F CBLN1 POLH COMT C3orf36
DOC2A GALR3 ETV3 MEPE TCL6 MAP2K7 ADAMTS20 KIF24 TCN2 UNC45A CHRNE L2HGDH RGR KIAA1614 LOC100131298 EPO SLC11A1 KIF25 LOC647070 KCNQ2 ALG12 CNR1 DIPK2B EDN2 FOXE3
SNTB2 DTNB NHLH2 KCNIP1 DHRS7 AMELY TACR3 CRYGC POU6F2 SCIN SOX30 KCNK7 ATP5F1B MTOR RIF1 GUCY1A2 FBXO11 IPO9 DOC2B PIDD1 CNIH1 HNRNPA2B1 DENND6B C2orf72 LOC100128640
KCNA2 NCAPH2 RBM4 ST20 DHPS CIITA LIMK1 ZNF253 CLSTN3 FAM66D DGCR5 TRAPPC12 HP NAG18 HTR4 XIST KIAA0894 ZNF44 RPL29 THRB GJA9 PPP6R2 FOXN3-AS2 UBC GJC2
FRMD4B TMEM143 RHPN1-AS1 CXCR1 AMBN CEND1 MASP1 SRSF7 HAUS5 HAP1 CYP2D6 B3GALT1 SSTR3 PBOV1 PLA2G2E LOC100294145 ROM1 TP53I11 IMPG2 P2RY6 TAS2R13 SH2D3C DPEP2 RPS19 GINS1
ZNF821 FGF6 BCL3 SLC9A5 PCNX1 H2AP TPI1 ZFR2 PHLDB1 AKIRIN2-AS1 THOC5 TBL1Y PDE1C SFI1 GPR4 SLC25A5 OCLM PDPR CABYR CLCN1 EPHB4 ZNF79 TTLL5 CSNK1G1 TRMT2B
TUB IFNA4 PCDH1 PCDHA5 ONECUT1 DRD2 USP49 GBX2 TTC9 H4C13 KCNJ5 GRM1 OR1F1 LOC100287387 ARR3 ZNF221 NUDT7 SCN8A CDKL5 TACC3 GALR1 UBTD1 HTR1A MYCN SLC1A7
